Organism: Mus musculus
Source: Enrichr library TF Perturbations Followed by Expression
Set type: genes differentially expressed after knockdown, knockout, mutation or overexpression of the named gene
Resource: http://www.ncbi.nlm.nih.gov/geo/

Up-regulated or higher (167):
Myo6 Cd74 Scg5 Bach2 Evl Macrod1 Cpa3 Tdrp Pde3b Cfp Pdk1 Tnfrsf1a Igf1 Tmcc2 Gstk1 Marco C1qc Treml2 Csf1 Dapl1 Iglc2 Klrd1 C1qa Themis Kdm5d
Adgre1 Hvcn1 Tle1 Calhm6 Oas3 Cd68 Apoe Ampd3 Rccd1 Psap Ifitm3 Uty Il22 Ubd Ckb Qpct Gja1 St8sia6 Cd55 Pdlim4 Igfbp4 Sema4a Ahsp Relt Dse
Slc4a2 Spic Pik3ip1 Postn Ccdc102a Tnfsf13 Sqle Klf1 Gpr34 Dph2 Gbp2 Actn2 Pdxp Cpne4 Mertk Eya2 Csf1r Rexo2 Gpsm3 Cacnb3 Tfap4 Smarcc2 Dzip1 Cadm1 Prodh
Slpi Fam221a Cnn3 Lst1 Fam78a Slc39a8 Usp18 Tm6sf1 Srm C1qb Stc2 C3 Thy1 Cd163 Nuak2 Mrc1 Ampd1 Oas2 Rhag Eeig1 Lhfpl3 Adam8 Pglyrp2 Plpp3 Sidt1
Ppm1j Adamdec1 Plac8 Rflnb Ccdc88b Marcks Kcnj10 Il17a Tgm2 Eefsec Mctp2 Il18bp Nav1 Lair1 ADGRE4P Treml4 Mmp9 Tgfbr3 Grap2 Tbxa2r Mmachc Gata1 Nipa1 Actn1 Cyp26b1
Il12rb1 Fcer1g Tmem176a Slc40a1 Prmt5 St8sia1 Ddx3y Fcgr4 Mpo Emp1 Xdh Mon1a Sh3bp5 Kat2a Focad Actr3b Mob3b Dennd2d Mpeg1 Tyrobp Slc26a10 Fcgrt Max Sh3bgrl2 Thada
Ctsd Cd5l Usp2 Tmigd1 Bank1 Pde5a Ccnb1ip1 Ifit3 Hmox1 Tmem176b Bcl2 Cxcr6 Foxp1 Aif1 Vkorc1 Als2cl Slc30a4

Down-regulated or lower (287):
Abca5, Ccr9, Acod1, Actg2, Acyp2, Adam17, Adh4, Adora2a, Alcam, Areg, Arhgap18, Arhgap20, Arhgef5, Arl5a, Arl5b, Armcx1, Atad2b, Atp6v0d2, Atp6v0e2, Baiap3, Bambi, Bex1, Bex2, Bicd1, Cacna1s,
Capsl, Catsperd, Ccn4, Ccne2, Ccr3, Ccr8, Cd200r1, Cd79b, Cd81, Cd83, Cd8b1, Cdc50b, Cdk17, Cdkn2b, Cela1, Celf5, Cerk, Chdh, Cmtm7, Cnrip1, Cntln, Cobll1, Coq8a, Csgalnact1, Csrp2,
Cxcl11, Dcun1d4, Ddx43, Dennd4a, Dgat1, Dgat2, Dgkh, Dhrs3, Dnajc12, Dtl, Dusp14, Dusp16, Dusp4, Dynlt3, Dynlt5, Eea1, Elovl4, Epcam, Ercc6, Esco1, Ets2, Evi5, Evx1, Ezh2, Faim,
Fam110a, Fam43a, Fbxl3, Fbxo11, Fbxw10, Fgd6, Flnb, Foxa1, Gad1, Gas2l3, Gcnt1, Rgs16, Gdpd3, Gem, Gfod1, Ggh, Gjb2, Gnb4, Got1, Gpr160, Gpr65, Gprasp2, Gramd1c, Grhl1, Gucy1b1,
Gusb, Gzma, Hacd3, Havcr2, Hey1, Hhex, Hmgn3, Hmgn5, Hoxb3, Hoxb4, Hspa2, Id1, Id2, Ier5l, Ift43, Ikzf2, Ikzf4, Il10, Il18rap, Il1r2, Il1rl1, Itgav, Itgb8, Itm2a, Itpripl2,
Jak2, Kbtbd7, Kcnf1, Kctd12, Kdf1, Kdm2b, Kdm6b, Kif13a, Klrg1, Ky, Laptm4b, Ldhb, Lgalsl, Lmnb1, Lmo7, Lonrf1, Mageh1, Magohb, Map2k3, Marveld2, Matn2, Mbd2, Melk, Metrnl, Mex3b,
Mid1, Mir155, Mir22hg, Mlf1, Mmd, Mpzl1, Mpzl2, Mreg, Ms4a1, Muc1, Myb, Myh3, Myo1e, Myo1d, Nap1l3, Nckap5, Ncoa7, Nek8, Neurl3, Nfil3, Niban1, Nid2, Nol4l, Npas4, Npat,
Nr3c2, Nr4a2, Nrbp2, Nrn1, Nsg2, Nudt21, Nudt4, Nxnl2, Ociad2, Odc1, Pakap, Pcyt1a, Pdcd1, Pdp1, Penk, Perp, Pex11a, Phc3, Pianp, Plagl1, Plk4, Pls3, Plxnd1, Pmaip1, Pon3,
Ppp1r3b, Prdm1, Prg2, Prickle1, Prickle2, Pkd2, Pstpip2, Rab39b, Rapgef5, Raph1, Rasgef1a, Rasgef1b, Rbm11, Rel, Rhod, Rida, Ripk4, Ripply3, Rnf125, Rnf128, Rora, Samsn1, Sap30, Scamp1, Scin,
Selenom, Sema4c, Serp2, Sgip1, Sh3gl3, Sh3rf1, Skil, Slc15a3, Slc22a2, Slc24a3, Slc35d3, Slc36a4, Slc39a4, Slc7a10, Slc9b2, Smim3, Smox, Snx16, Snx18, Socs5, St6galnac1, St6galnac2, Stx11, Susd4, Swap70,
Sytl2, Tank, Tceal8, Tceal9, Tent5a, Tgif1, Tjp2, Tktl1, Tlcd2, Tmbim1, Tmem158, Tnfrsf4, Tnfrsf9, Tnfsf4, Tox, Trim13, Trpc1, Trps1, Ttc39c, Ubtd2, Upb1, Vps54, Whrn, Wls, Xaf1,
Xist, Ypel4, Zan, Zbtb10, Zbtb38, Zc2hc1a, Zc3h12c, Zcchc18, Zdhhc23, Zfp36l1, Zfyve16, Zfyve28

Gene list: FOXP3 INDUCTION MOUSE GSE35543 CREEDSID GENE 3036
Study: GSE35543
